Organism: Homo sapiens
Source: Enrichr library LINCS L1000 Chem Pert
Set type: genes differentially expressed after treatment with a drug or compound
Resource: https://clue.io/

Up-regulated or higher (66):
MAP2K2, HLF, ERGIC3, HDC, APEH, ABCA1, GPR22, ERLIN1, NOX4, HCG4B, CD93, GOLGA1, ATXN10, ADRB3, FBL, POLD4, PTGDR, CD81, B3GALT1, DDX49, ERG, HAX1, AASS, SHC1, HSPG2,
FPR3, ALOX5AP, TMEM97, ATP2B1, HEBP1, LYRM1, ADRA2A, NPR2, ANKRD12, FOSL2, BNC2, PYY, CD40, AKR1A1, HEMK1, TBKBP1, PPIB, PPID, LSM14A, REX1BD, CDH15, HLTF, DRD1, EDEM3, CDC14A,
ASIC2, APOE, CASKIN2, B9D2, CCKAR, GLP2R, HBB, CLN3, CRBN, BOP1, EP300, CALU, PTK2B, MFSD1, DNAJC6, AP3S2

Down-regulated or lower (64):
AASDHPPT, ACTR5, AGGF1, AIM2, AMD1, APOBEC3A, ARMH3, BAD, BAZ2A, CABIN1, CDC16, CDK10, CETN3, CHRNA2, CLK4, CNIH1, CNOT4, CRYGB, CYP1A2, DAXX, DCTN1, DHX38, DKC1, DOCK9, DRD2,
EIF3G, EPS8L2, ERBB2, FBN1, FOXM1, GAR1, GATA3, HIF1AN, HMBS, ID2, KARS1, KCNJ13, KCNJ14, KCNK15, KIF22, MAPKAPK2, MLEC, MTCL1, NUP210, NUS1P3, OSBPL7, PAFAH1B1, PAICS, PCBD1, PIK3R3,
PLCB3, RECK, SPTAN1, TIMM17B, TLE1, UBR7, YRDC, ZNF783, ZNF79, ZNF862, ZNHIT2, ZNHIT3, ZNHIT6, ZSCAN12

Set: CPC008 VCAP 24H-ncgc00182371-01-10.0
